Organism: Homo sapiens
Source: Enrichr library HDSigDB Human 2021
Set type: gene signatures collected for Huntington's disease research
Resource: https://www.hdinhd.org/

Genes (110):
ACTL10, ADAM19, AGT, ANKRD55, ARHGAP24, ARRB1, B4GALNT3, BCL2, BMP5, CCDC63, CD164L2, CDH19, CDKN2C, CIC, CLDN11, COCH, COL19A1, COL9A2, CPNE6, CRIPTO, CRIPTO3, CXCL10, DDX60, DNAH8, DUSP15,
DUSP4, DUSP6, E2F1, EGLN3, EPHB3, ETV4, ETV5, FAM163B, FAM184B, GDF10, GPR3, GRIK1, HAPLN2, HDC, HSD11B1, HSD17B12, HSPB3, IFIT3, IGFBP4, KANK4, KCNB2, KCNK13, KIAA1549, KIRREL2, LAMA3,
LHPP, LIPH, LOXL2, LRP8, LRRTM4, MAFF, MYCL, MYCLP1, NEB, NECAB3, NECTIN2, NEUROD6, NLRC5, NOTUM, NPHS1, NPNT, NPPC, OXTR, PAFAH1B3, PARP12, PCSK1, PKD1L1, PKD2L1, PRR16, PRRT4,
RAMP3, RHEBL1, ROBO1, SACK1D, SCG2, SDC1, SERPINA3, SHC3, SHC4, SHISA7, SIPA1L2, SLC4A1, SLCO5A1, SMCO3, SPARC, SPRED3, SPRY4, SPSB4, SYDE1, TAFA3, TMIE, TMPRSS5, TNFRSF11B, TPH2, TRIOBP,
TXLNB, UNC13A, UNC13D, UNG, VGF, VXN, WNT9B, ZBTB8B, ZFPM1, ZSWIM4

Set: Genes Changed In Cerebellum Of Cic KO Vs WT Mice GSE108254
Study: GSE108254
